Organism: Homo sapiens
Source: Enrichr library LINCS L1000 Chem Pert
Set type: genes differentially expressed after treatment with a drug or compound
Resource: https://clue.io/

Up-regulated or higher (43):
- AAK1 (AP2 associated kinase 1)
- ABI2 (abl interactor 2)
- ADH5 (alcohol dehydrogenase 5 (class III), chi polypeptide)
- AKAP8 (A-kinase anchoring protein 8)
- ARHGAP28 (Rho GTPase activating protein 28)
- ARID4A (AT-rich interaction domain 4A)
- ARID4B (AT-rich interaction domain 4B)
- BATF (basic leucine zipper ATF-like transcription factor)
- BNIP3 (BCL2 interacting protein 3)
- BUB1 (BUB1 mitotic checkpoint serine/threonine kinase)
- C11orf58 (chromosome 11 open reading frame 58)
- C6orf47 (chromosome 6 open reading frame 47)
- CBFA2T2 (CBFA2/RUNX1 partner transcriptional co-repressor 2)
- CCDC144A (coiled-coil domain containing 144A)
- CDK2 (cyclin dependent kinase 2)
- CDKN1C (cyclin dependent kinase inhibitor 1C)
- CHRDL1 (chordin like 1)
- CIZ1 (CDKN1A interacting zinc finger protein 1)
- CLTA (clathrin light chain A)
- COL1A1 (collagen type I alpha 1 chain)
- DNAJC9 (DnaJ heat shock protein family (Hsp40) member C9)
- DNTTIP2 (deoxynucleotidyltransferase terminal interacting protein 2)
- DSG2 (desmoglein 2)
- EIF1AX (eukaryotic translation initiation factor 1A X-linked)
- EIF4B (eukaryotic translation initiation factor 4B)
- EP400 (E1A binding protein p400)
- ERAP1 (endoplasmic reticulum aminopeptidase 1)
- ETS2 (ETS proto-oncogene 2, transcription factor)
- FUT9 (fucosyltransferase 9)
- GCAT (glycine C-acetyltransferase)
- GMNN (geminin DNA replication inhibitor)
- GNB5 (G protein subunit beta 5)
- KBTBD11 (kelch repeat and BTB domain containing 11)
- MRPL24 (mitochondrial ribosomal protein L24)
- NAXD (NAD(P)HX dehydratase)
- NOTCH1 (notch receptor 1)
- NPRL3 (NPR3 like, GATOR1 complex subunit)
- NRF1 (nuclear respiratory factor 1)
- OR2W1 (olfactory receptor family 2 subfamily W member 1)
- PPID (peptidylprolyl isomerase D)
- PRKCI (protein kinase C iota)
- PTPN13 (protein tyrosine phosphatase non-receptor type 13)
- XK (X-linked Kx blood group antigen, Kell and VPS13A binding protein)

Down-regulated or lower (35):
ACOX1, ADGRE3, ANKRA2, APOE, ARHGAP35, ARPP19, ATF4, ATXN2L, BCL7A, BFSP1, CADM1, CCDC25, CCNC, CD3E, CRYZ, CYB561D2, DAXX, DNAJC24, DTX2, FASTKD2, FGA, FSD1, FZD7, GABPB1-IT1, IGHM,
KIF18B, MRPS2, PLXNA1, RFX5, RPL3, TRAM2, TSPAN4, WASHC3, WBP1L, ZNF862

Gene list: CPC006 VCAP 6H-imodium-10.0
